Organism: Homo sapiens
Source: Harmonizome dataset Tahoe Therapeutics Tahoe 100M Perturbation Atlas
Set type: drug perturbation
Association: gene-drug perturbation associations by differential expression of gene following drug perturbation
Measurement: gene expression by RNA-seq

Increased expression (100):
- COL6A3 (collagen type VI alpha 3 chain)
- IGFBP3 (insulin like growth factor binding protein 3)
- NDRG1 (N-myc downstream regulated 1)
- GRB10 (growth factor receptor bound protein 10)
- LOC112694756 (uncharaterized LOC112694756)
- EGFR (epidermal growth factor receptor)
- SLC6A6 (solute carrier family 6 member 6)
- PLEC (plectin)
- FLNA (filamin A)
- MYH9 (myosin heavy chain 9)
- SMAD3 (SMAD family member 3)
- KCNMA1 (potassium calcium-activated channel subfamily M alpha 1)
- MAP4K4 (mitogen-activated protein kinase kinase kinase kinase 4)
- HSP90AB1 (heat shock protein 90 alpha family class B member 1)
- COL5A1 (collagen type V alpha 1 chain)
- HSPA8 (heat shock protein family A (Hsp70) member 8)
- SDK1 (sidekick cell adhesion molecule 1)
- MSN (moesin)
- ZC3HAV1 (zinc finger CCCH-type containing, antiviral 1)
- FAM13A (family with sequence similarity 13 member A)
- BACE2 (beta-secretase 2)
- RPL3 (ribosomal protein L3)
- TRIO (trio Rho guanine nucleotide exchange factor)
- LPP (LIM domain containing preferred translocation partner in lipoma)
- HELZ (helicase with zinc finger)
- EIF4H (eukaryotic translation initiation factor 4H)
- SLC7A5 (solute carrier family 7 member 5)
- SHB (SH2 domain containing adaptor protein B)
- LOXL2 (lysyl oxidase like 2)
- DGKD (diacylglycerol kinase delta)
- EEF2 (eukaryotic translation elongation factor 2)
- TNIP1 (TNFAIP3 interacting protein 1)
- MAD1L1 (mitotic arrest deficient 1 like 1)
- TNS3 (tensin 3)
- P4HB (prolyl 4-hydroxylase subunit beta)
- MMP12 (matrix metallopeptidase 12)
- MACF1 (microtubule actin crosslinking factor 1)
- EEF1A1 (eukaryotic translation elongation factor 1 alpha 1)
- NAV2 (neuron navigator 2)
- CEMIP (cell migration inducing hyaluronidase 1)
- GNPDA1 (glucosamine-6-phosphate deaminase 1)
- ACTN1 (actinin alpha 1)
- SLC2A1 (solute carrier family 2 member 1)
- FNDC3B (fibronectin type III domain containing 3B)
- RNF213 (ring finger protein 213)
- RABGEF1 (RAB guanine nucleotide exchange factor 1)
- DTNA (dystrobrevin alpha)
- HUWE1 (HECT, UBA and WWE domain containing E3 ubiquitin protein ligase 1)
- PPP1R15A (protein phosphatase 1 regulatory subunit 15A)
- FAM219A (family with sequence similarity 219 member A)
- SRRM2 (serine/arginine repetitive matrix 2)
- VEGFA (vascular endothelial growth factor A)
- TTC3 (tetratricopeptide repeat domain 3)
- ERRFI1 (ERBB receptor feedback inhibitor 1)
- AP2M1 (adaptor related protein complex 2 subunit mu 1)
- NFE2L1 (NFE2 like bZIP transcription factor 1)
- GBE1 (1,4-alpha-glucan branching enzyme 1)
- YEATS2 (YEATS domain containing 2)
- SEC24D (SEC24 homolog D, COPII component)
- NCOR2 (nuclear receptor corepressor 2)
- ARHGAP22 (Rho GTPase activating protein 22)
- RUNX1 (RUNX family transcription factor 1)
- GPR107 (G protein-coupled receptor 107)
- BNIP3 (BCL2 interacting protein 3)
- DPYSL2 (dihydropyrimidinase like 2)
- FHIP1A (FHF complex subunit HOOK interacting protein 1A)
- SEMA5A (semaphorin 5A)
- FN1 (fibronectin 1)
- CALU (calumenin)
- DYNC1H1 (dynein cytoplasmic 1 heavy chain 1)
- SND1 (staphylococcal nuclease and tudor domain containing 1)
- P4HA1 (prolyl 4-hydroxylase subunit alpha 1)
- DDX60 (DExD/H-box helicase 60)
- ZNF160 (zinc finger protein 160)
- MYLK (myosin light chain kinase)
- HOOK2 (hook microtubule tethering protein 2)
- PGM3 (phosphoglucomutase 3)
- SEC23A (SEC23 homolog A, COPII component)
- SF3B1 (splicing factor 3b subunit 1)
- HDLBP (high density lipoprotein binding protein)
- GLIS3 (GLIS family zinc finger 3)
- FOSL1 (FOS like 1, AP-1 transcription factor subunit)
- ITGB1 (integrin subunit beta 1)
- PCBP2 (poly(rC) binding protein 2)
- CTNNA1 (catenin alpha 1)
- FXR1 (FMR1 autosomal homolog 1)
- SURF4 (surfeit 4)
- TLN1 (talin 1)
- MYO1B (myosin IB)
- SNX13 (sorting nexin 13)
- ANKRD36 (ankyrin repeat domain 36)
- PMM2 (phosphomannomutase 2)
- NEDD4 (NEDD4 E3 ubiquitin protein ligase)
- AFAP1 (actin filament associated protein 1)
- HERPUD1 (homocysteine inducible ER protein with ubiquitin like domain 1)
- ITGA3 (integrin subunit alpha 3)
- ACTN4 (actinin alpha 4)
- CORO1C (coronin 1C)
- SPTBN1 (spectrin beta, non-erythrocytic 1)
- HIVEP2 (HIVEP zinc finger 2)

Decreased expression (100):
- GAPDH (glyceraldehyde-3-phosphate dehydrogenase)
- HSPA5 (heat shock protein family A (Hsp70) member 5)
- FTL (ferritin light chain)
- TMSB10 (thymosin beta 10)
- PTMA (prothymosin alpha)
- MT2A (metallothionein 2A)
- VIM (vimentin)
- HSP90B1 (heat shock protein 90 beta family member 1)
- SLC7A11 (solute carrier family 7 member 11)
- RPS8 (ribosomal protein S8)
- RPL35A (ribosomal protein L35a)
- RPS6 (ribosomal protein S6)
- RPL28 (ribosomal protein L28)
- STK17A (serine/threonine kinase 17a)
- OSMR (oncostatin M receptor)
- RPLP2 (ribosomal protein lateral stalk subunit P2)
- TPT1 (tumor protein, translationally-controlled 1)
- PGK1 (phosphoglycerate kinase 1)
- RPLP1 (ribosomal protein lateral stalk subunit P1)
- CXCL8 (C-X-C motif chemokine ligand 8)
- TPM4 (tropomyosin 4)
- CD44 (CD44 molecule (IN blood group))
- GNAS (GNAS complex locus)
- RPL23 (ribosomal protein L23)
- RPL34 (ribosomal protein L34)
- RPL37A (ribosomal protein L37a)
- TAX1BP1 (Tax1 binding protein 1)
- RPS24 (ribosomal protein S24)
- RPL9 (ribosomal protein L9)
- NUCKS1 (nuclear casein kinase and cyclin dependent kinase substrate 1)
- RPS27A (ribosomal protein S27a)
- FUS (FUS DNA/RNA binding protein)
- EIF1 (eukaryotic translation initiation factor 1)
- S100A10 (S100 calcium binding protein A10)
- RPS19 (ribosomal protein S19)
- TXNRD1 (thioredoxin reductase 1)
- RPL19 (ribosomal protein L19)
- NAP1L1 (nucleosome assembly protein 1 like 1)
- MAP1B (microtubule associated protein 1B)
- SEMA3A (semaphorin 3A)
- RPL31 (ribosomal protein L31)
- RPL12 (ribosomal protein L12)
- HSP90AA1 (heat shock protein 90 alpha family class A member 1)
- RPS12 (ribosomal protein S12)
- HLA-B (major histocompatibility complex, class I, B)
- ASNS (asparagine synthetase (glutamine-hydrolyzing))
- RPS16 (ribosomal protein S16)
- H3-3B (H3.3 histone B)
- RPS13 (ribosomal protein S13)
- SEPTIN7 (septin 7)
- CHCHD2 (coiled-coil-helix-coiled-coil-helix domain containing 2)
- VCL (vinculin)
- MT1X (metallothionein 1X)
- RPS21 (ribosomal protein S21)
- NALF1 (NALCN channel auxiliary factor 1)
- RPLP0 (ribosomal protein lateral stalk subunit P0)
- RPL38 (ribosomal protein L38)
- KDELR2 (KDEL endoplasmic reticulum protein retention receptor 2)
- KCNQ5 (potassium voltage-gated channel subfamily Q member 5)
- GARS1 (glycyl-tRNA synthetase 1)
- SEC61G (SEC61 translocon subunit gamma)
- RPL36 (ribosomal protein L36)
- RPL5 (ribosomal protein L5)
- WSB1 (WD repeat and SOCS box containing 1)
- TOP2A (DNA topoisomerase II alpha)
- SMURF2 (SMAD specific E3 ubiquitin protein ligase 2)
- RPS11 (ribosomal protein S11)
- RPL26 (ribosomal protein L26)
- ARL6IP1 (ARL6 interacting reticulophagy regulator 1)
- RPL32 (ribosomal protein L32)
- S100A6 (S100 calcium binding protein A6)
- RPS5 (ribosomal protein S5)
- NPM1 (nucleophosmin 1)
- TIMP1 (TIMP metallopeptidase inhibitor 1)
- HIF1A (hypoxia inducible factor 1 subunit alpha)
- MORF4L2 (mortality factor 4 like 2)
- GPHN (gephyrin)
- EIF4G3 (eukaryotic translation initiation factor 4 gamma 3)
- RPS14 (ribosomal protein S14)
- RAP1B (RAP1B, member of RAS oncogene family)
- AP3B1 (adaptor related protein complex 3 subunit beta 1)
- NAMPT (nicotinamide phosphoribosyltransferase)
- NLGN1 (neuroligin 1)
- FBXO11 (F-box protein 11)
- RPS20 (ribosomal protein S20)
- RPL36A (ribosomal protein L36a)
- RAD21 (RAD21 cohesin complex component)
- PSMA2 (proteasome 20S subunit alpha 2)
- CKAP4 (cytoskeleton associated protein 4)
- MKI67 (marker of proliferation Ki-67)
- RRBP1 (ribosome binding protein 1)
- CALM2 (calmodulin 2)
- RAB7A (RAB7A, member RAS oncogene family)
- YWHAB (tyrosine 3-monooxygenase/tryptophan 5-monooxygenase activation protein beta)
- IER3 (immediate early response 3)
- NCOA7 (nuclear receptor coactivator 7)
- ATRX (ATRX chromatin remodeler)
- PALLD (palladin, cytoskeletal associated protein)
- SERPINE1 (serpin family E member 1)
- PHIP (PHIP subunit of CUL4-Ring ligase complex)

Gene set: Phenytoin (sodium)_H4
Phenytoin (sodium) perturbation in H4 cell line (Tahoe Therapeutics)
